Gene list: CPC004 VCAP 6H-dephostatin-10.0
Species: Homo sapiens
Database: Enrichr library LINCS L1000 Chem Pert
Set type: genes differentially expressed after treatment with a drug or compound
Resource: https://clue.io/

Up-regulated or higher (35):
AKAP13, AMT, AMZ2, APBB2, ARHGAP25, ARHGAP26, ARPP19, BCAT1, C2orf68, C2orf72, CA6, CACTIN, CAPRIN1, CASC3, CASP6, CD80, CD81, CRB1, F3, FEZ2, FSD1, GATA3, GNAQ, IFNA2, INO80B,
ISYNA1, JMJD7, LSM14A, NPRL3, OSBPL7, PLS1, SOD2, SOS2, SPINK2, WASHC3

Down-regulated or lower (36):
- ACOX1 (acyl-CoA oxidase 1)
- ADCY9 (adenylate cyclase 9)
- ADSS2 (adenylosuccinate synthase 2)
- AGER (advanced glycosylation end-product specific receptor)
- APMAP (adipocyte plasma membrane associated protein)
- APOE (apolipoprotein E)
- APOOL (apolipoprotein O like)
- ATAD2 (ATPase family AAA domain containing 2)
- ATXN2L (ataxin 2 like)
- C6orf62 (chromosome 6 open reading frame 62)
- CA5BP1 (carbonic anhydrase 5B pseudogene 1)
- CD24 (CD24 molecule)
- CDC14A (cell division cycle 14A)
- CDC14B (cell division cycle 14B)
- CDKN2A (cyclin dependent kinase inhibitor 2A)
- COG7 (component of oligomeric golgi complex 7)
- DCAF6 (DDB1 and CUL4 associated factor 6)
- DPT (dermatopontin)
- DRD3 (dopamine receptor D3)
- ENPP1 (ectonucleotide pyrophosphatase/phosphodiesterase 1)
- ERCC6L (ERCC excision repair 6 like DNA helicase)
- ERCC8 (ERCC excision repair 8, CSA ubiquitin ligase complex subunit)
- FASTKD5 (FASTK mitochondrial RNA regulator 5)
- FRMPD4 (FERM and PDZ domain containing 4)
- HLA-DRA (major histocompatibility complex, class II, DR alpha)
- HUS1 (HUS1 checkpoint clamp component)
- IFT81 (intraflagellar transport 81)
- IGFBP1 (insulin like growth factor binding protein 1)
- NR4A3 (nuclear receptor subfamily 4 group A member 3)
- NRCAM (neuronal cell adhesion molecule)
- OR10J1 (olfactory receptor family 10 subfamily J member 1)
- TBC1D1 (TBC1 domain family member 1)
- TGFBR2 (transforming growth factor beta receptor 2)
- TMEM230 (transmembrane protein 230)
- VPS35L (VPS35 endosomal protein sorting factor like)
- ZNF10 (zinc finger protein 10)
